# P2RY6 knockdown 96h HA1E

Organism: Homo sapiens
Source: Enrichr library L1000 Kinase and GPCR Perturbations
Set type: genes differentially expressed after knockdown, knockout, mutation or overexpression of the named gene
Resource: https://clue.io/

Up-regulated or higher (300):
ACSL3, ADAMTS2, ADAMTS20, ADCY9, ADGRG3, ADRB1, ADTRP, AFM, AGBL3, ALB, ALDOAP2, ALDOB, ALX3, ANKRD34C, ANKRD36BP2, ARL14, ASB4, ASMT, ATF5, ATP6V1H, ATXN3L, ATXN7L3B, BAMBI, BANK1, BMPR2,
C1orf35, C22orf31, C6orf120, C9, CABIN1, CACNA1G, CAMP, CARD9, CASS4, CATR1, CCAR2, CCDC88A, CD28, CDHR2, CDK2, CDKL1, CDKL5, CDKN1A, CDY1, CELA2A, CILK1, CITED2, CLCA3P, CLCN2, CLEC2D,
CMKLR1, CNOT4, CNTN5, COPS6, CST3, CYP2W1, DAO, DBF4B, DBI, DCP2, DDX27, DGCR6L, DHRS11, DIO1, DLX6, DMD, DNAJC22, DOCK2, DOCK5, DPP3, ELL, ELOA2, ERAL1, ERC2-IT1, ERGIC2,
ERICH1, FAM13C, FGB, FLJ13224, FLJ21369, FLJ42627, FOXD3, FOXK2, FOXL1, FRS3, FTH1P5, FZD9, GAB2, GABRG3, GAGE1, GATB, GEMIN7, GGCX, GH2, GINS4, GLP1R, GNL3L, GNL3LP1, GOLIM4, GPHN,
GPN2, GPR22, GPR27, GSC2, GSTO1, GTF2A1, GUCA2B, H1-4, H1-5, H2AC17, H2BC11, H2BC14, H4C1, H4C13, H4C6, HBB, HCRTR1, HES2, HIF3A, HMGB2, HMMR, HOXA4, HOXA6, HOXC8, HTR7,
HTR7P1, ID2, IFNA8, IGH, IHH, IL11RA, IL12B, IL26, IL3, INSL5, IRF2BP1, IRF4, ISOC1, ITFG2, ITGB1, JOSD1, JUND, KCNJ13, KIF1C, KIF4A, KLK14, KRT31, KRT35, KRT85, KRTAP4-7,
KRTAP9-9, LARP7, LILRA4, LILRP2, LLPH, LOC100127886, LOC100131298, LOC100131510, LOC100272216, LOC157562, LOC1720, LOC282997, LOC51145, LPAL2, LPAR2, LRRC3, LTC4S, LYST, MACO1, MAGIX, MAT1A, MED14, MELTF, MEP1B, MIA2,
MINDY2, MLNR, MMP8, MRPL49, MRPS18C, MTMR7, MUS81, MUSK, MYBPC3, NAA40, NACA2, NAG18, NHERF2, NKX6-1, NPAT, OPRM1, OR10C1, OR10H1, OR1F2P, OR2B6, OR3A2, P2RX3, PDC, PDE12, PDE1C,
PDE6C, PDE6H, PDPK1, PDXK, PHAF1, PHF20, PKD2L2, PNLIP, PNPLA2, POLR2J4, POTEKP, POU1F1, PPIAL4A, PPY, PRB1, PRKAG2, PRKD3, PSMB3, PTH, PTPN21, PTTG2, RAB26, RABGAP1L, RAP1A, RASSF8,
RBM34, REL, RGP1, RGR, RHOBTB3, RIPOR1, RNF24, RPS3A, RTN4, SAGE1, SATB1, SCD, SERINC3, SESN1, SHANK2, SHC1, SIGLEC5, SIK1, SLC22A8, SLC25A10, SLC25A42, SLC2A2, SLC45A2, SLC6A7, SNHG3,
SNORA21, SPATA2L, SPG7, SPO11, STAG3L1, STARD3, STEAP4, STK10, SULT1A1, TAPT1, TBC1D22A, TBC1D8B, TBX1, TES, TET3, TEX261, TGIF1, THRB, TMT1A, TPR, TREH, TRIP11, TRMT44, TRPM6, TSPAN2,
TTLL1, TTLL5, TTTY2, UBR5, UCP3, UPB1, USH2A, UTS2, VHL, VPS53, WDR55, WIZ, ZBTB40, ZBTB7A, ZNF175, ZNF254, ZNF355P, ZNF391, ZNF407, ZNF41, ZNF442, ZNF529, ZNF614, ZNF81, ZXDB

Down-regulated or lower (300):
AAGAB, AASDHPPT, ABCG4, ACHE, ACTG2, ACTR1B, ADAM20, ADAMTS9, ADH7, ALKBH4, ALLC, ALOX12B, AMMECR1, ANKH, AP4S1, APBA1, APEX1, APOL2, APOL6, ARL8B, ARMC7, ASPHD1, ATP1B1, AVPR1B, BAIAP2L2,
BBS1, BCAS4, BCL9, BMAL2, BTN1A1, C1orf116, C1orf21, C1R, CACNA1B, CASQ1, CAV3, CCDC7, CD320, CDH3, CDK1, CDK19, CDKN2B, CEMIP2, CEP97, CFAP74, CFB, CHRDL1, CHRNB1, CHST2, CLPP,
CLSTN3, COIL, COLQ, COPS2, CRYGD, CSN1S1, CTAGE9, CUEDC2, CXCR6, CYLC1, DESI1, DHRS7B, DIAPH3, DIS3, DKC1, DOCK9, DTL, DVL2, EFCAB6, EGFL6, EIF2AK2, ENDOU, ENOSF1, ENPP4, ENTPD6,
EPHX3, ETV1, ETV4, EXOSC2, FAIM2, FAM149B1, FAM163A, FAM174C, FAM204A, FAM66D, FASLG, FEV, FGF3, FILIP1L, FKBP15, FKBP4, FOXM1, FRMPD1, FSTL1, FSTL4, GALR3, GAS2L1, GLI1, GLRX3, GNAZ,
GNPTAB, GNRH2, GP5, GP6, GPC5, GPR107, GPR45, GTPBP3, HCG4B, HDGFL3, HERC6, HGD, HGH1, HLA-C, HLA-DMA, HMGXB3, HOXA11, HOXC4, HSPBP1, HYDIN, IGHG1, IGHV5-78, IKZF4, INPP5K, IRS4,
KANK1, KANK3, KAT8, KCNAB2, KCNAB3, KCNC2, KCNC3, KCTD2, KIF20B, KLHL23, KLK12, KLRG1, KRT81, KRTAP5-9, LAMP2, LGALS1, LHB, LINC00260, LINC00312, LMF1, LOC79999, LRP1, LRTM1, LSM2, LSM5,
LY6G5C, LYRM1, MAOB, MAP3K9, MBD3, ME3, MIOS, MOS, MRM3, MROH9, MTMR14, MUC1, MYH2, N4BP2L2-IT2, NAGLU, NDUFA8, NEB, NEIL1, NIP7, NME1, NOVA1, NPY2R, NT5E, OGFOD2, OGN,
OR1G1, PADI1, PARVA, PBX1, PCBP3, PCIF1, PDHB, PFDN1, PGM5, PHF8, PHLDB1, PIN1, PIN1P1, PIWIL1, PKP1, POMGNT1, POMT1, POU6F1, PPP2R5A, PPP4C, PPP4R1, PPP4R3B, PRDM13, PRKAB1, PRKD1,
PROCR, PTCH1, PTCH2, PTPN6, PWP1, R3HDM2, RAB3A, RABL3, RAI2, RAVER2, RCL1, RECK, RNF2, RNF34, RPL13P5, RPL24, RPL26, RPL9, RPLP1, RPS28, RRP7A, RTEL1, SH2D1A, SH3TC2, SHBG,
SHPK, SIGMAR1, SLC17A6, SLC1A5, SLC25A16, SLC2A5, SLC33A1, SLC35C1, SLC5A5, SLC9A5, SMAD9, SMC2, SMG9, SPP2, SPPL2B, SSBP1, ST3GAL4, STARD8, STEAP1, STK38, STRADA, STX2, SULT4A1, SUMO4, SUPT7L,
SYNGR4, TAAR5, TACSTD2, TAF7, TAX1BP3, TCF12, TDRD7, TFE3, TGM3, THTPA, TIMM17B, TM4SF1, TMEM222, TMEM242, TMEM50A, TOMM40, TPI1, TRAP1, TRPM3, TUBB3, TUBG1, TUBG2, UBC, UBL4A, UBOX5,
ULK1, URB2, UTP18, VCAN, VPS35L, VSIG10, VWA7, VWA8, WDR59, YBX3, YOD1, ZBP1, ZCCHC10, ZDHHC3, ZFP64, ZNF16, ZNF174, ZNF185, ZNF35, ZNF384, ZNF492, ZNF576, ZNF639, ZNF75D, ZNF821
